Set: LJP007 HA1E 24H-dasatinib-10
Species: Homo sapiens
Database: Enrichr library LINCS L1000 Chem Pert
Set type: genes differentially expressed after treatment with a drug or compound
Resource: https://clue.io/

Up-regulated or higher (73):
- DDIT4 (DNA damage inducible transcript 4)
- FBLN1 (fibulin 1)
- TECR (trans-2,3-enoyl-CoA reductase)
- DAPK1 (death associated protein kinase 1)
- SFN (stratifin)
- GLI2 (GLI family zinc finger 2)
- PRODH (proline dehydrogenase 1)
- ZNF331 (zinc finger protein 331)
- MSRB1 (methionine sulfoxide reductase B1)
- SERPINB3 (serpin family B member 3)
- GPR88 (G protein-coupled receptor 88)
- KAZN (kazrin, periplakin interacting protein)
- EEF1A2 (eukaryotic translation elongation factor 1 alpha 2)
- ETV1 (ETS variant transcription factor 1)
- SERPINF1 (serpin family F member 1)
- CNPY3 (canopy FGF signaling regulator 3)
- MXD4 (MAX dimerization protein 4)
- S100A9 (S100 calcium binding protein A9)
- P4HTM (prolyl 4-hydroxylase, transmembrane)
- FADS1 (fatty acid desaturase 1)
- TMT1A (thiol methyltransferase 1A)
- KLF5 (KLF transcription factor 5)
- NR1H2 (nuclear receptor subfamily 1 group H member 2)
- PHGDH (phosphoglycerate dehydrogenase)
- EIF4B (eukaryotic translation initiation factor 4B)
- FAS (Fas cell surface death receptor)
- CYBA (cytochrome b-245 alpha chain)
- TM7SF2 (transmembrane 7 superfamily member 2)
- KRT15 (keratin 15)
- CREG1 (cellular repressor of E1A stimulated genes 1)
- SLC25A14 (solute carrier family 25 member 14)
- TPD52L1 (TPD52 like 1)
- GDPD5 (glycerophosphodiester phosphodiesterase domain containing 5)
- TRIM2 (tripartite motif containing 2)
- SELENBP1 (selenium binding protein 1)
- COBL (cordon-bleu WH2 repeat protein)
- PLXNB2 (plexin B2)
- FBP1 (fructose-bisphosphatase 1)
- SERPINB4 (serpin family B member 4)
- CDKN1A (cyclin dependent kinase inhibitor 1A)
- TP63 (tumor protein p63)
- ASS1 (argininosuccinate synthase 1)
- CEBPD (CCAAT enhancer binding protein delta)
- SELENOP (selenoprotein P)
- RPL37A (ribosomal protein L37a)
- HOXA5 (homeobox A5)
- CSTA (cystatin A)
- ITGB4 (integrin subunit beta 4)
- ALDH5A1 (aldehyde dehydrogenase 5 family member A1)
- WDTC1 (WD and tetratricopeptide repeats 1)
- BMP7 (bone morphogenetic protein 7)
- LITAF (lipopolysaccharide induced TNF factor)
- PYCARD (PYD and CARD domain containing)
- BEX3 (brain expressed X-linked 3)
- DHCR24 (24-dehydrocholesterol reductase)
- RAD1 (RAD1 checkpoint DNA exonuclease)
- ANK3 (ankyrin 3)
- GPX3 (glutathione peroxidase 3)
- WNT5A (Wnt family member 5A)
- RPL38 (ribosomal protein L38)
- TPBG (trophoblast glycoprotein)
- JADE2 (jade family PHD finger 2)
- S100A7 (S100 calcium binding protein A7)
- AMACR (alpha-methylacyl-CoA racemase)
- CFB (complement factor B)
- BPHL (biphenyl hydrolase like)
- RFX5 (regulatory factor X5)
- NR4A2 (nuclear receptor subfamily 4 group A member 2)
- PSMB8 (proteasome 20S subunit beta 8)
- CHAC1 (ChaC glutathione specific gamma-glutamylcyclotransferase 1)
- COL21A1 (collagen type XXI alpha 1 chain)
- NELL2 (neural EGFL like 2)
- LMO3 (LIM domain only 3)

Down-regulated or lower (85):
ENC1, IGFBP3, S100A1, GRB14, SLC25A32, TBX3, PEA15, CD24, BNIP3, SACS, RASA1, DPYSL3, RBP1, UAP1, PRPF4, MAFF, ACTR2, MMP7, PDAP1, IER3, ID2, ELK3, THBS1, RAD23B, PLOD2,
CAPZB, PDGFC, IGF2BP3, MARCKS, MARCKSL1, OXSR1, FABP7, VWF, ME2, CHD7, RRBP1, TFF3, RHOB, TTC39A, GGH, NT5E, TM4SF1, S100A13, MOK, FKBP10, CNN3, ETS1, GRB10, MYBL1, ELAPOR1,
FHL2, GBE1, MRPL19, LAMP1, FGFR1, CALD1, LOX, PALLD, IGF1, SLC35F2, KDM3A, SERPINE1, GNAS, FOSL1, RNASE1, PRAME, EPHB2, KRT23, TUBB2A, AK4, NRN1, MXRA7, IGFBP2, PRDX4, TPM1,
ANP32A, PHLDA1, CYTH1, G0S2, ADM, GREB1, JMJD6, RGS4, ZIC1, COL1A1
